# BRD-K71133585_Sulfaquinoxaline sodium salt_PC3_6.0_h_10.0_um

Organism: Homo sapiens
Source: Harmonizome dataset LINCS L1000 CMAP Signatures of Differentially Expressed Genes for Small Molecules
Set type: small molecule perturbation
Association: gene-small molecule associations by differential expression of gene following small molecule perturbation
Measurement: gene expression by L1000 assay

Increased expression (37):
ABAT, ACTN1, AGT, ALDH1A1, BEX1, BST2, C3, CDC25B, CHI3L2, CLINT1, CLU, CPVL, CXCL8, FABP7, FCGBP, FGFR3, GATA6, GSTA1, GTPBP8, IFI6, JMJD6, LCN2, LTF, NR2F6, OAT,
PLAC8, PRDX2, PROM1, RBP1, RNASE6, SFRP1, STXBP1, TCN1, TIMM9, TM4SF4, TMT1A, TNIP1

Decreased expression (54):
1060P11.3, ADIRF, AKR1C1, AKR1C2, ARL4C, CAV1, CBLB, CCL4, CCL5, CD52, COL11A1, COX7A1, CPA3, CRIP2, CRYBG1, CXADR, CXCL13, DCN, DUSP2, EFEMP1, EIF1AY, FBN2, FN1, GHR, GUSBP3,
GZMA, HEATR1, ICAM1, IGKV4-1, IL7R, JCHAIN, KDM5D, KRT17, LUM, MME, MTSS1, NFKB2, NNT, NPRL2, NPTX2, NVL, PAX8, PEG10, PROS1, PRSS21, RARRES2, SCUBE2, SLC2A6, SULF1, TFAP2B,
TIMP3, TRD, TRDV3, VCAM1
